Organism: Homo sapiens
Source: Enrichr library LINCS L1000 Chem Pert
Set type: genes differentially expressed after treatment with a drug or compound
Resource: https://clue.io/

Up-regulated or higher (75):
NOX4, NR2F6, LIMCH1, ZNF148, BMP3, ARHGAP26, TM4SF1, CGA, FEN1, MRPL24, RARB, IGFALS, TCF3, HUS1, EPS8L2, SYNRG, GGCX, XK, ITGA2B, CCND2, ULK2, CLCNKB, ICMT, HUNK, ACKR4,
ATXN2L, ARHGAP19, TBC1D1, ST3GAL6, COCH, KLK13, DCAF11, ITGB3, TG, PMPCA, PHC1, RETSAT, CALHM2, ADSL, AAK1, UTP14A, CLN8, EIF4B, CDYL, LPCAT4, ID4, ABCC3, CADM4, HDGFL3, ADA,
INF2, TRPM3, MYCBP, DPT, KIF18B, HBB, NR4A3, AHCYL2, OGT, LOC220594, SEC63, CLOCK, HAX1, KIF22, DNTTIP2, CHL1, KCND3, BCLAF1, AFF1, NRF1, HTR5A, NPAS1, MSX1, NEU2, ZNF493

Down-regulated or lower (89):
- DEPDC5 (DEP domain containing 5, GATOR1 subcomplex subunit)
- PTK2B (protein tyrosine kinase 2 beta)
- BNIP3L (BCL2 interacting protein 3 like)
- DOK5 (docking protein 5)
- CENPC (centromere protein C)
- BBS9 (Bardet-Biedl syndrome 9)
- ALOX12 (arachidonate 12-lipoxygenase, 12S type)
- AUP1 (AUP1 lipid droplet regulating VLDL assembly factor)
- SLC35A1 (solute carrier family 35 member A1)
- ANXA4 (annexin A4)
- ITFG2 (integrin alpha FG-GAP repeat containing 2)
- AP3S2 (adaptor related protein complex 3 subunit sigma 2)
- COPS7A (COP9 signalosome subunit 7A)
- DHRS2 (dehydrogenase/reductase 2)
- WASHC5 (WASH complex subunit 5)
- PPP1R17 (protein phosphatase 1 regulatory subunit 17)
- ADH5 (alcohol dehydrogenase 5 (class III), chi polypeptide)
- MTERF3 (mitochondrial transcription termination factor 3)
- FOXG1 (forkhead box G1)
- TWF2 (twinfilin actin binding protein 2)
- GAPDH (glyceraldehyde-3-phosphate dehydrogenase)
- IGL (immunoglobulin lambda locus)
- FLAD1 (flavin adenine dinucleotide synthetase 1)
- HCG4 (HLA complex group 4)
- KHDC4 (KH domain containing 4, pre-mRNA splicing factor)
- FKSG49 (hepatocellular carcinoma-associated antigen HCA25b)
- XPO7 (exportin 7)
- CREBBP (CREB binding lysine acetyltransferase)
- AICDA (activation induced cytidine deaminase)
- MAP2K5 (mitogen-activated protein kinase kinase 5)
- GP2 (glycoprotein 2)
- EHD1 (EH domain containing 1)
- HROB (homologous recombination factor with OB-fold)
- CALM1 (calmodulin 1)
- HAND2 (heart and neural crest derivatives expressed 2)
- DNALI1 (dynein axonemal light intermediate chain 1)
- ZNF586 (zinc finger protein 586)
- CD6 (CD6 molecule)
- CXCR4 (C-X-C motif chemokine receptor 4)
- CCN2 (cellular communication network factor 2)
- SGCB (sarcoglycan beta)
- EED (embryonic ectoderm development)
- GABRA4 (gamma-aminobutyric acid type A receptor subunit alpha4)
- METRN (meteorin, glial cell differentiation regulator)
- CACNB1 (calcium voltage-gated channel auxiliary subunit beta 1)
- IGFBP1 (insulin like growth factor binding protein 1)
- SESN1 (sestrin 1)
- GNAT1 (G protein subunit alpha transducin 1)
- IGHM (immunoglobulin heavy constant mu)
- BTG3 (BTG anti-proliferation factor 3)
- LPGAT1 (lysophosphatidylglycerol acyltransferase 1)
- KLHL21 (kelch like family member 21)
- DAXX (death domain associated protein)
- CREBZF (CREB/ATF bZIP transcription factor)
- TSR3 (TSR3 ribosome maturation factor)
- DUS1L (dihydrouridine synthase 1 like)
- BECN1 (beclin 1)
- CYP27B1 (cytochrome P450 family 27 subfamily B member 1)
- NNT (nicotinamide nucleotide transhydrogenase)
- ARL4D (ARF like GTPase 4D)
- DMAC2L (distal membrane arm assembly component 2 like)
- DNAJA3 (DnaJ heat shock protein family (Hsp40) member A3)
- CASP3 (caspase 3)
- EML3 (EMAP like 3)
- JMJD6 (jumonji domain containing 6, arginine demethylase and lysine hydroxylase)
- CTRL (chymotrypsin like)
- CCHCR1 (coiled-coil alpha-helical rod protein 1)
- DNAL4 (dynein axonemal light chain 4)
- GJB1 (gap junction protein beta 1)
- SCP2 (sterol carrier protein 2)
- BSPRY (B-box and SPRY domain containing)
- IGF2R (insulin like growth factor 2 receptor)
- CD180 (CD180 molecule)
- STAT5B (signal transducer and activator of transcription 5B)
- FGFR2 (fibroblast growth factor receptor 2)
- ARPC2 (actin related protein 2/3 complex subunit 2)
- HSPH1 (heat shock protein family H (Hsp110) member 1)
- DNAI2 (dynein axonemal intermediate chain 2)
- INPP1 (inositol polyphosphate-1-phosphatase)
- ATP6V1C1 (ATPase H+ transporting V1 subunit C1)
- ATXN7L1 (ataxin 7 like 1)
- CYLD (CYLD lysine 63 deubiquitinase)
- GLYR1 (glyoxylate reductase 1 homolog)
- STK10 (serine/threonine kinase 10)
- ABCF1 (ATP binding cassette subfamily F member 1)
- BCR (BCR activator of RhoGEF and GTPase)
- HFE (homeostatic iron regulator)
- GYS1 (glycogen synthase 1)
- COL8A1 (collagen type VIII alpha 1 chain)

Gene set: CPC013 A375 6H-c3393m50-10.0
